Set: CPC019 PC3 6H-BRD-K58191509-10.0
Species: Homo sapiens
Database: Enrichr library LINCS L1000 Chem Pert
Set type: genes differentially expressed after treatment with a drug or compound
Resource: https://clue.io/

Up-regulated or higher (11):
- ADH5 (alcohol dehydrogenase 5 (class III), chi polypeptide)
- AFF1 (ALF transcription elongation factor 1)
- CYP2A7P1 (cytochrome P450 family 2 subfamily A member 7 pseudogene 1)
- IGFBP1 (insulin like growth factor binding protein 1)
- IL13RA1 (interleukin 13 receptor subunit alpha 1)
- LOX (lysyl oxidase)
- NOTCH1 (notch receptor 1)
- PPFIBP2 (PPFIB scaffold protein 2)
- PPIA (peptidylprolyl isomerase A)
- RRN3 (RNA polymerase I transcription factor RRN3)
- SOX11 (SRY-box transcription factor 11)

Down-regulated or lower (7):
ALDOB, AP3S2, ARHGEF17, CDKN2A, DKK3, MTERF3, ZNF862
